Organism: Homo sapiens
Source: Enrichr library LINCS L1000 Chem Pert
Set type: genes differentially expressed after treatment with a drug or compound
Resource: https://clue.io/

Up-regulated or higher (38):
- ADGRG6 (adhesion G protein-coupled receptor G6)
- ADIRF (adipogenesis regulatory factor)
- AGR2 (anterior gradient 2, protein disulphide isomerase family member)
- AREG (amphiregulin)
- ASNS (asparagine synthetase (glutamine-hydrolyzing))
- ATP2B1 (ATPase plasma membrane Ca2+ transporting 1)
- CBR3 (carbonyl reductase 3)
- CPVL (carboxypeptidase vitellogenic like)
- DDIT4 (DNA damage inducible transcript 4)
- EIF4EBP1 (eukaryotic translation initiation factor 4E binding protein 1)
- ENPP1 (ectonucleotide pyrophosphatase/phosphodiesterase 1)
- GRB10 (growth factor receptor bound protein 10)
- IGF1R (insulin like growth factor 1 receptor)
- MAP7 (microtubule associated protein 7)
- MFAP5 (microfibril associated protein 5)
- MXRA5 (matrix remodeling associated 5)
- NRIP1 (nuclear receptor interacting protein 1)
- PCK2 (phosphoenolpyruvate carboxykinase 2, mitochondrial)
- PHGDH (phosphoglycerate dehydrogenase)
- PRUNE2 (prune homolog 2 with BCH domain)
- PSAT1 (phosphoserine aminotransferase 1)
- PTER (phosphotriesterase related)
- PYCR1 (pyrroline-5-carboxylate reductase 1)
- PYGL (glycogen phosphorylase L)
- S100P (S100 calcium binding protein P)
- SCRN1 (secernin 1)
- SEPTIN11 (septin 11)
- SHMT2 (serine hydroxymethyltransferase 2)
- SLC25A46 (solute carrier family 25 member 46)
- SLC38A1 (solute carrier family 38 member 1)
- SMAD3 (SMAD family member 3)
- SNHG32 (small nucleolar RNA host gene 32)
- SPINK1 (serine peptidase inhibitor Kazal type 1)
- ST3GAL5 (ST3 beta-galactoside alpha-2,3-sialyltransferase 5)
- TGFB3 (transforming growth factor beta 3)
- TPBG (trophoblast glycoprotein)
- TRAF5 (TNF receptor associated factor 5)
- TSC22D1 (TSC22 domain family member 1)

Down-regulated or lower (58):
ADM ALB ALDH1A1 C3 CCL2 CFI CHI3L1 COL1A2 COL3A1 CP CPM CX3CL1 CXCL8 CXCL9 DBI EDN1 EFEMP1 EIF5A FAS FGG GABRP GAL GBP1 GLIPR1 HLA-B
HLA-F HLA-G HP HSPA2 HSPB1 IL32 ITGA4 KCTD12 KRT14 KRT15 KRT23 LAMP5 LPAR6 MSMB MT1E NKX3-1 NUSAP1 PID1 PSMB8 RND3 SATB1 SERPINE1 SGK1 SLC16A3 SLPI
STAR TACSTD2 TAGLN TFAP2B TFPI2 TMEM45A TRIM22 WNT5A

Set: LJP006 SKBR3 24H-HG-6-64-01-0.37
